# Aztreonam-1100 mg/kg in CMC-Rat-Spleen-3d

Organism: Rattus norvegicus
Source: Enrichr library DrugMatrix
Set type: genes differentially expressed in rat or human cells and tissues after a compound
Resource: https://ntp.niehs.nih.gov/drugmatrix/

Up-regulated or higher (302):
Cd63, Pdia3, Ctbp1, Hspa5, Ucp2, Oxa1l, Rhoa, Cblb, Canx, Hemgn, Cbfb, Tpm4, Rrm1, LOC120102456, Rnf10, Copa, Vmp1, Inpp5b, Kel, Cd8a, Tagln, Sash3, Selenop, Snrpel1, Trak2,
Psma4, Atp5f1c, Cpeb4, Glod5, Nudt21, Prdx1, Nrep, Impact, Hmga2, Atp5pb, Kdelr2, H2az2, Uso1, Ddx6, Gdi2, LOC641523, Ccni, Hnrnpk, LOC366772, Srsf11, Plrg1, Pnrc1, Ypel4, Slpi, Chtopl1,
Pon2, Ifngr1, Ppp2r1b, Pkib, Rheb, Morc3, Top1, Ppif, Fgl2, Rpl10, Ctla2a, Aldh3a2, Ghdc, Ca2, LOC685548, Ldhal1, Pklr, Btf3, Fnbp4, Sdcbp, Gabarap, Csrp1, Pnrc2, Hsbp1, LOC498277,
Vamp5, Txn1, Ctse, Npm1, Cs, Cltc, Coro7, Tram1, Tfrc, Rps19, Rad23b, Arpc1b, Gsta2, Hfe, Sltm, Popdc2, Cdkn2c, Rb1, Ctss, Rpl12, Ibsp, Lbr, P4hb, Sub1, Cycs,
Slc40a1, Ndufb10, Cdc42, Cavin1, Fth1, Sypl1, Ccl5, Rps7-ps20, Atp5po, Fech, Pcna, Pnpla2, Cyb5a, Mrfap1, Sesn1, Bcap31, Nedd4, Resf1, Prex1, Wbp2, Cept1, H2ax, LOC100910973, Lcp1, Dek,
Plac8, Bpgm, Nedd4l, Sec11a, Ppp1cc, Vps51, Crlf3, Ccdc47, Hp1bp3, Tspan3, Cfl1, Emb, Timm23, Hspe1, Pcbp1, Cxcl10, Ybx3, Mki67, Tmem14c, Tacr1, Mmp14, Smim14, Mrps5, Snx2, Trir,
Calm2, Ewsr1, Eif4e2, Alox15, Tubb5, Dnaja2, Col4a1, Npy, Srsf5, Cd48, Eef1g, Anxa1, Ltbp4, Dnajc9, Tcf7, Prdx2, Rraga, Cert1, Tmed2, Vdac3, Lamp2, Acta2, Alas2, Cox7b, Tmcc2,
Dynll1, Mrpl53, Hnrnpf, Serpinb9, Rab11b, Eif2s2, Swi5, Akt1, Ankrd13c, Ube2b, Ttyh3, Ctsc, Pecr, Fhl1, Urod, Ccl6, Ndel1, Inhbe, Sdhd, Hnrnpm, Gadd45a, Snx5, Il2rg, Dusp7, Evi2a,
Dock8, Mkrn1, Stmp1, Hmgb2, Slc25a36, Bcas2, Gypc, Itgb2, Cdc25b, Mgp, Xpo7, Srgn, Rpsa, Psma6, Rsad2, Degs1, Dazap1, Hprt1, Cmpk1, Raly, Atp1b3, Pilrb2l2, Hacd2, Inpp5d, Hck,
RT1-Da, Trim5, Lyz2, Selenof, Zcchc7, Mgat3, Ptcd3, Nptxr, Dstn, Nxt1, Ets1, Eef1e1, Hipk1, Cd53, C17h6orf62-ps1, Ybx1, Ranbp9, Dhrs11, Pnp, C1qbp, Rab5if, Zfp36, Anp32e, Ctsz, Stx7,
Hnrnpa1, Cd36, Rbm3, Ptpn11, Cstb, Psma1, Tuba1b, Pgk1, Adora3, Mycbp2, Arhgdib, Srrm2, Uqcrc2, Rps5, Rnf130, Rpl29, Snx3, Rpl10a, Mpst, Uhrf2, Gspt1, Hmox1, Cp, Gclm, Kcna2,
Idh3g, Fads1, Ptprc, Bst1, Rps8, Atp5mc2, Vcam1, Cox5a, Slc25a3, Ndfip1, Mpc1, Rack1, Marchf6, Abi1, Tsc22d1, Psma2, Dennd5a, Arf5, Arf4, Cdh1, Usp14, Rbm39, Snw1, Cdr2, Zfp36l2,
Myh9, Pabir1

Down-regulated or lower (298):
Acly, Actl6a, Adam15, Add3, Adnp, Adprs, Aif1, Akr1a1, Amigo3, Anapc15, Anapc2, Anp32a, Ap2m1, Apoe, Arap1, ARD1, Arhgap45, Arhgef3, Arrdc1, Atg101, Atg16l1, Atp13a1, Atp5mc3, Atp6v0b, Atp6v1c1,
Bacc1, Baz1b, Bcr, Bloc1s2, C1qa, Cabin1, Capg, Cavin3, Cbll1, Cbx6, Cc2d1b, Ccdc22, Cd37, Cd3d, Cd74, Cdipt, Cggbp1, Chd3, Churc1, Cib1, Cisd3, Clic2, Clk4, Cln6, Clpp,
Cnp, Cog2, Cope, Cops4, Cops9, Copz1, Coro1b, Cotl1, Cox14, Cox19, Cox7a2l, Csde1, Ctdsp1, Cuta, Cxcl12, Cxxc5, Cyb561a3, Dctpp1, Dennd4b, Dhrs1, Diaph1, Dis3l, Dnajc15, Dnase1l3, Dnpep,
Dpp7, Dus1l, Dusp11, Dync1li2, Eef1b2, Eef2, Ehd2, Eif2s1, Eif3g, Eif3h, Emc10, Erp29, Etf1, Eva1b, Exosc4, Ezr, Fam98a, Fbxw5, Fcgrt, Fcna, Flna, Gadd45gip1, Gda, Gga3, Git2,
Gle1, Glul, Gmfg, Gnb1, Gpat4, Gpr21, Gpsm3, Gpx3, Gstp1, Gstt3, Guk1, Hbs1l, Hip1, Hspa8, Htra1, Icam2, Il1b, Ip6k1, Irf7, Isyna1, Itm2c, Itpa, Jak3, Kdm5b, Klc2,
Kmt2b, Lamp1, Lamtor4, Laptm5, Lat, Ldha, Lgals1, Limd2, Lime1, LOC682217, Lrp1, Lsp1, Lyar, Lyl1, Map2k5, Mbd3, Mfge8, Mgmt, Mif, Mkln1, Mpnd, Mpp1, Mrpl16, Mrpl28, Mrps24,
Msl2, Msrb1, Mtarc2, Mvd, Mvk, Myh11, Nap1l1, Nap1l4, Naxe, Ncln, Ncoa1, Ndufa5, Ndufb8, Ndufs7, Nedd8, Nlgn2, Nme2, Nob1, Npc2, Nr1h3, Nsun2, Ntmt1, Nudt16l1, Osgep, Paqr6,
Pbx2, Pcolce, Pfdn1, Pgap2, Pgls, Pik3cd, Pitpnb, Pitpnm1, Pmvk, Polr1h, Polr2i, Ppie, Ppp1ca, Ppp1r18, Prcc, Prf1, Prg2, Prph, Prr13, Psmb10, Psmb3, Psmb7, Psmc2, Psmc4, Psmd13,
Psmd2, Ptp4a3, Ptpn6, Ptprj, Pts, Puf60, Pygo2, Rabl6, Rarres2, Rassf4, Rassf5, Rbm17, Rcor1, Rela, Rexo2, RGD1563521, Rhog, Rnaset2, Rnf114, Rnpep, Rnps1, Rpl21, Rpl23, Rpl32, Rpl6,
Rps10, Rps15, Rps3a, RT1-DMb, S100a4, S100a9, Sae1, Samd9, Samm50, Sars1, Sdf2l1, Sdhb, Septin1, Septin4, Septin9, Sert1, Sertad1, Sf3b2, Shank3, Sirt7, Smad5, Sparc, Sptlc1, St3gal6, Stat2,
Stk10, Sumo3, Syk, Tbc1d2b, Tcof1, Tcp1, Thap3, Timm13, Tle5, Tmem134, Tmem147, Tmem223, Tmem256, Tmem50a, Tmem51, Tnip1, Tnpo3, Tob2, Tor1aip1, Tpm2, Traf3ip3, Trappc6a, Trex1, Trim27, Trim35,
Triobp, Tsc22d4, Tst, Txnip, Tyrobp, Ube2z, Ubl4a, Ubqln4, Unc93b1, Uqcc2, Use1, Usp3, Usp5, Utp3, Vim, Wipf1, Ypel3, Yrdc, Ythdf1, Zc3h10, Zdhhc16, Zeb1, Zfp219
